# CPC017 A549 24H-taxol-10.0

Organism: Homo sapiens
Source: Enrichr library LINCS L1000 Chem Pert
Set type: genes differentially expressed after treatment with a drug or compound
Resource: https://clue.io/

Up-regulated or higher (69):
- ACAA2 (acetyl-CoA acyltransferase 2)
- ACSL5 (acyl-CoA synthetase long chain family member 5)
- ALG12 (ALG12 alpha-1,6-mannosyltransferase)
- AP1M2 (adaptor related protein complex 1 subunit mu 2)
- ARL6IP4 (ARF like GTPase 6 interacting protein 4)
- ATOX1 (antioxidant 1 copper chaperone)
- ATRX (ATRX chromatin remodeler)
- B3GALT2 (beta-1,3-galactosyltransferase 2)
- B4GALT7 (beta-1,4-galactosyltransferase 7)
- BAZ2A (bromodomain adjacent to zinc finger domain 2A)
- BCL7B (BAF chromatin remodeling complex subunit BCL7B)
- BIRC5 (baculoviral IAP repeat containing 5)
- CBX8 (chromobox 8)
- CCHCR1 (coiled-coil alpha-helical rod protein 1)
- CCL18 (C-C motif chemokine ligand 18)
- CHRNG (cholinergic receptor nicotinic gamma subunit)
- COL5A3 (collagen type V alpha 3 chain)
- COMT (catechol-O-methyltransferase)
- COPZ1 (coat protein complex I subunit zeta 1)
- CUEDC1 (CUE domain containing 1)
- DAPK1 (death associated protein kinase 1)
- EIF2B3 (eukaryotic translation initiation factor 2B subunit gamma)
- ETHE1 (ETHE1 persulfide dioxygenase)
- FAM234B (family with sequence similarity 234 member B)
- FSTL3 (follistatin like 3)
- GGCX (gamma-glutamyl carboxylase)
- GPR153 (G protein-coupled receptor 153)
- GRID2 (glutamate ionotropic receptor delta type subunit 2)
- HCG4B (HLA complex group 4B)
- HEBP1 (heme binding protein 1)
- HLF (HLF transcription factor, PAR bZIP family member)
- HLTF (helicase like transcription factor)
- IFNA2 (interferon alpha 2)
- ITGA2B (integrin subunit alpha 2b)
- IVD (isovaleryl-CoA dehydrogenase)
- KCNK1 (potassium two pore domain channel subfamily K member 1)
- LAMB4 (laminin subunit beta 4)
- LHX2 (LIM homeobox 2)
- LINC01565 (long independently transcribed non-coding RNA 1565)
- MAPKAPK5 (MAPK activated protein kinase 5)
- MBNL1 (muscleblind like splicing regulator 1)
- MIR9-1HG (MIR9-1 host gene)
- MIS18A (MIS18 kinetochore protein A)
- NTRK2 (neurotrophic receptor tyrosine kinase 2)
- OPRM1 (opioid receptor mu 1)
- OTOF (otoferlin)
- OXCT1 (3-oxoacid CoA-transferase 1)
- PKLR (pyruvate kinase L/R)
- RNPS1 (RNA binding protein with serine rich domain 1)
- RPN1 (ribophorin I)
- RREB1 (ras responsive element binding protein 1)
- SH3BP5 (SH3 domain binding protein 5)
- SLC26A1 (solute carrier family 26 member 1)
- SMYD3 (SET and MYND domain containing 3)
- SYK (spleen associated tyrosine kinase)
- TFDP1 (transcription factor Dp-1)
- TMT1A (thiol methyltransferase 1A)
- TRMT5 (tRNA methyltransferase 5)
- TUBB3 (tubulin beta 3 class III)
- TUBB4B (tubulin beta 4B class IVb)
- UGDH (UDP-glucose 6-dehydrogenase)
- UMPS (uridine monophosphate synthetase)
- VIPAS39 (VPS33B interacting protein, apical-basolateral polarity regulator, spe-39 homolog)
- WASHC3 (WASH complex subunit 3)
- ZRSR2 (zinc finger CCCH-type, RNA binding motif and serine/arginine rich 2)
- ZSCAN12 (zinc finger and SCAN domain containing 12)
- ZSCAN16 (zinc finger and SCAN domain containing 16)
- ZYX (zyxin)
- ZZEF1 (zinc finger ZZ-type and EF-hand domain containing 1)

Down-regulated or lower (74):
LSR, CALU, CADM4, ERGIC3, CRTC3, OR10J1, DHX9, EGFR, TDRD3, AKTIP, CSGALNACT2, CRY2, GAR1, CD40, NPAS2, ARTN, CES3, ELAVL4, KXD1, FUBP1, JAG1, TSPAN3, EHBP1, AURKA, BCAT1,
NPHP4, CALCRL, AK2, ATF4, DVL2, ITGA2, LYST, AP3S2, NR3C1, C14orf93, C6orf62, FLJ42627, CTRL, DUSP3, COX7B, ALPG, ATP9A, CLN3, FERMT2, APBB2, CCL18, CD81, COX7A2, CRB1, ABCC3,
CLN5, WASF3, CYP2A6, CCL5, BMAL1, DUSP10, EP300, ATP2A3, ADAMTS7, FMO2, DICER1, AOX1, B3GALT1, CMKLR1, KIAA0485, ESRRA, ASAH1, ANKRD12, EHMT1, FLAD1, ACTB, EPS15, GNG5, PLEKHH3
